# Perturb_9691_KO_TREX1_SRP355094

Organism: Homo sapiens
Source: Harmonizome dataset PerturbAtlas Signatures of Differentially Expressed Genes for Gene Perturbations
Set type: gene perturbation
Association: gene-gene perturbation associations by differential expression of gene A following perturbation of gene B
Measurement: gene expression by RNA-seq

KO perturbation targeting TREX1 in IPSC-derived neural progenitor cells cell line (Study accession: SRP355094) (PerturbAtlas)

Increased expression (8):
- ZNF93 (zinc finger protein 93)
- APLN (apelin)
- ZNF439 (zinc finger protein 439)
- ADAMTS5 (ADAM metallopeptidase with thrombospondin type 1 motif 5)
- SIRPA (signal regulatory protein alpha)
- TEK (TEK receptor tyrosine kinase)
- MPPED2 (metallophosphoesterase domain containing 2)
- MAP2 (microtubule associated protein 2)

Decreased expression (6):
ZNF662, SCARA5, RPL39L, AMH, ZNF573, CSMD3
